Organism: Homo sapiens
Source: Enrichr library RummaGEO DrugPerturbations 2025
Set type: genes differentially expressed after treatment with a drug or compound
Resource: https://rummageo.com/

Down-regulated or lower (6):
LRRC46, FGF17, ADRA2A, GBX1, POTEC, SLC46A2

Gene list: GSE142630 0 V 3 HILTONOL HUMAN
Study: GSE142630
